SBI-0640756_NCI-H1573
Homo sapiens, Harmonizome dataset Tahoe Therapeutics Tahoe 100M Perturbation Atlas

SBI-0640756 perturbation in NCI-H1573 cell line (Tahoe Therapeutics)

Set type: drug perturbation
Association: gene-drug perturbation associations by differential expression of gene following drug perturbation
Measurement: gene expression by RNA-seq

Increased expression (100):
GAPDH, HSP90B1, PTMA, FTL, MT2A, RPS3, TMSB10, EGR1, ENO1, HSP90AA1, PKM, RPL37A, EIF1, SEC61G, RPS12, HSP90AB1, LOC112694756, RPL4, CEACAM5, RPS6, CALM1, PRRC2C, RPLP1, STC1, FTH1,
CEACAM6, TPT1, RPS8, RPL12, LDHA, RPL35A, RABGEF1, PABPC1, B2M, S100P, P4HB, RPL31, NDRG1, BRD2, SRRM2, RPS19, AREG, RACK1, TPI1, RPL36, PGK1, S100A11, IFI6, RPS17, RAB7A,
RPL5, RPS2, KMT2E, RPS27, MYL12A, RPS27A, RPS25, RPL30, GOLGA4, MKNK2, ATF4, NSUN6, AKAP9, ARIH1, ANGPTL4, UQCRB, LMO7, RPL37, RPL19, BLZF1, GOLGB1, RPS13, NAP1L1, RPL34, CES1,
HLA-B, CST3, CIB1, TPM3, CALR, S100A6, SLC25A5, RPS29, SQSTM1, SPAG9, EZR, RPL23, ENO2, TTC3, NQO1, PPP1R15A, ERRFI1, NR4A2, SERF2, LRRC23, ATP2B1, JUN, YWHAB, LAMB3, KPNB1

Decreased expression (100):
- EGFR (epidermal growth factor receptor)
- THSD4 (thrombospondin type 1 domain containing 4)
- PTPRM (protein tyrosine phosphatase receptor type M)
- CAV1 (caveolin 1)
- SHANK2 (SH3 and multiple ankyrin repeat domains 2)
- EFNA5 (ephrin A5)
- PDE4D (phosphodiesterase 4D)
- AGAP1 (ArfGAP with GTPase domain, ankyrin repeat and PH domain 1)
- SMAD3 (SMAD family member 3)
- FNDC3B (fibronectin type III domain containing 3B)
- GPRC5A (G protein-coupled receptor class C group 5 member A)
- PDLIM5 (PDZ and LIM domain 5)
- MYOF (myoferlin)
- RNF213 (ring finger protein 213)
- OSMR (oncostatin M receptor)
- ASPH (aspartate beta-hydroxylase)
- TBC1D22A (TBC1 domain family member 22A)
- LRP1B (LDL receptor related protein 1B)
- SEMA3C (semaphorin 3C)
- LPP (LIM domain containing preferred translocation partner in lipoma)
- IMMP2L (inner mitochondrial membrane peptidase subunit 2)
- AHNAK (AHNAK nucleoprotein)
- MAML3 (mastermind like transcriptional coactivator 3)
- DOCK5 (dedicator of cytokinesis 5)
- SLTM (SAFB like transcription modulator)
- IGF1R (insulin like growth factor 1 receptor)
- PATJ (PATJ crumbs cell polarity complex component)
- LGALS12 (galectin 12)
- PHLDB2 (pleckstrin homology like domain family B member 2)
- LRBA (LPS responsive beige-like anchor protein)
- LAMC2 (laminin subunit gamma 2)
- SUMF1 (sulfatase modifying factor 1)
- NABP1 (nucleic acid binding protein 1)
- CYP24A1 (cytochrome P450 family 24 subfamily A member 1)
- NCOA3 (nuclear receptor coactivator 3)
- TMTC2 (transmembrane O-mannosyltransferase targeting cadherins 2)
- SOD2 (superoxide dismutase 2)
- TANC2 (tetratricopeptide repeat, ankyrin repeat and coiled-coil containing 2)
- RAD51B (RAD51 paralog B)
- STAT1 (signal transducer and activator of transcription 1)
- ARHGAP32 (Rho GTPase activating protein 32)
- PPP6R3 (protein phosphatase 6 regulatory subunit 3)
- HERC4 (HECT and RLD domain containing E3 ubiquitin protein ligase 4)
- TNS3 (tensin 3)
- SLC7A11 (solute carrier family 7 member 11)
- RIMS2 (regulating synaptic membrane exocytosis 2)
- KCNMA1 (potassium calcium-activated channel subfamily M alpha 1)
- SRGAP1 (SLIT-ROBO Rho GTPase activating protein 1)
- GCLC (glutamate-cysteine ligase catalytic subunit)
- BRIP1 (BRCA1 interacting DNA helicase 1)
- CUX1 (cut like homeobox 1)
- ZBTB20 (zinc finger and BTB domain containing 20)
- SCEL (sciellin)
- SEMA4B (semaphorin 4B)
- ACSL3 (acyl-CoA synthetase long chain family member 3)
- SAMD4A (sterile alpha motif domain containing 4A)
- FOXP1 (forkhead box P1)
- RAPGEF2 (Rap guanine nucleotide exchange factor 2)
- SMAD2 (SMAD family member 2)
- PCED1B (PC-esterase domain containing 1B)
- CSGALNACT1 (chondroitin sulfate N-acetylgalactosaminyltransferase 1)
- GRAMD1B (GRAM domain containing 1B)
- DOCK9 (dedicator of cytokinesis 9)
- NCOA2 (nuclear receptor coactivator 2)
- SMYD3 (SET and MYND domain containing 3)
- TBC1D5 (TBC1 domain family member 5)
- NRIP1 (nuclear receptor interacting protein 1)
- DOCK1 (dedicator of cytokinesis 1)
- FAF1 (Fas associated factor 1)
- CD55 (CD55 molecule (Cromer blood group))
- CAMK2D (calcium/calmodulin dependent protein kinase II delta)
- PM20D1 (peptidase M20 domain containing 1)
- ASAP1 (ArfGAP with SH3 domain, ankyrin repeat and PH domain 1)
- PTK2 (protein tyrosine kinase 2)
- KRT8 (keratin 8)
- BRWD1 (bromodomain and WD repeat domain containing 1)
- RASA2 (RAS p21 protein activator 2)
- CTBP2 (C-terminal binding protein 2)
- HIVEP2 (HIVEP zinc finger 2)
- RICTOR (RPTOR independent companion of MTOR complex 2)
- RABGAP1L (RAB GTPase activating protein 1 like)
- MGAT4C (MGAT4 family member C)
- TAS2R14 (taste 2 receptor member 14)
- CNOT1 (CCR4-NOT transcription complex subunit 1)
- ARHGEF12 (Rho guanine nucleotide exchange factor 12)
- CMIP (c-Maf inducing protein)
- ABCC3 (ATP binding cassette subfamily C member 3)
- NR3C1 (nuclear receptor subfamily 3 group C member 1)
- EIF4G3 (eukaryotic translation initiation factor 4 gamma 3)
- EHBP1 (EH domain binding protein 1)
- NPAS2 (neuronal PAS domain protein 2)
- CAPZA2 (capping actin protein of muscle Z-line subunit alpha 2)
- UGGT2 (UDP-glucose glycoprotein glucosyltransferase 2)
- PRKCA (protein kinase C alpha)
- BMAL2 (basic helix-loop-helix ARNT like 2)
- TRAPPC9 (trafficking protein particle complex subunit 9)
- CCDC91 (coiled-coil domain containing 91)
- FER (FER tyrosine kinase)
- MSN (moesin)
- FRYL (FRY like transcription coactivator)
